# BRD-K57282030_JW-7-24-1_PC3_24_h_1.11_um

Organism: Homo sapiens
Source: Harmonizome dataset LINCS L1000 CMAP Signatures of Differentially Expressed Genes for Small Molecules
Set type: small molecule perturbation
Association: gene-small molecule associations by differential expression of gene following small molecule perturbation
Measurement: gene expression by L1000 assay

Increased expression (68):
1060P11.3, A2M, ABCC4, ADGRF5, ADH1B, ADIRF, AKR1C3, AREG, CCN2, CCP110, CD55, CFI, CLIC5, COL11A1, COL5A2, COQ8A, CTSA, EFEMP1, ELK3, EPYC, ETV1, F2RL1, FBN1, FHL1, FRZB,
FSD1, GMPR, GPRC5B, GYPC, HOXD1, IFIT1, IGFBP2, IGFBP7, IKZF1, ITIH5, KLK10, LAMA4, LAMP5, LGALS3BP, LGALS4, MDFIC, MEF2C, MFAP5, NID2, NNMT, NPTX2, NT5E, PDE1A, PDGFD, PTGIS,
RBKS, RCAN2, SERPINA5, SFRP4, SGK1, SORL1, SPARCL1, SPON1, SPRED2, SRPX, STAT3, STXBP1, TLE4, TNFSF4, TXNIP, WT1, XIST, ZFPM2

Decreased expression (39):
TACSTD2, BNIP3, TCN1, PLIN2, SERPINB2, MMP12, H2AZ1, NCF2, RPS11, KRT5, CDC42SE1, TMEM45A, SERPINB3, KRT14, EIF1AY, S100P, FADS1, DHCR7, FASN, S100A9, YWHAE, LTF, KRT7, KRT1, KDM5D,
CA12, RPS4Y1, MMP7, EIF5A, S100A8, KDM3A, CSTA, ADM, SOX9, SERPINB4, DDX3Y, KRT15, CALML5, MLLT11
